# CPC004 HEPG2 6H-ru 24969-10.0

Organism: Homo sapiens
Source: Enrichr library LINCS L1000 Chem Pert
Set type: genes differentially expressed after treatment with a drug or compound
Resource: https://clue.io/

Up-regulated or higher (56):
- AASS (aminoadipate-semialdehyde synthase)
- ADAMTS8 (ADAM metallopeptidase with thrombospondin type 1 motif 8)
- AGER (advanced glycosylation end-product specific receptor)
- AKR7A3 (aldo-keto reductase family 7 member A3)
- ARHGAP28 (Rho GTPase activating protein 28)
- ATN1 (atrophin 1)
- ATP6V0C (ATPase H+ transporting V0 subunit c)
- BRCA1 (BRCA1 DNA repair associated)
- CACNA1D (calcium voltage-gated channel subunit alpha1 D)
- CCND1 (cyclin D1)
- CNMD (chondromodulin)
- COCH (cochlin)
- CTSE (cathepsin E)
- CXCR4 (C-X-C motif chemokine receptor 4)
- DBI (diazepam binding inhibitor, acyl-CoA binding protein)
- DTNA (dystrobrevin alpha)
- ERAP1 (endoplasmic reticulum aminopeptidase 1)
- FBLN2 (fibulin 2)
- FBXW4P1 (F-box and WD repeat domain containing 4 pseudogene 1)
- GATA2 (GATA binding protein 2)
- HAVCR1 (hepatitis A virus cellular receptor 1)
- HLA-F-AS1 (HLA-F antisense RNA 1)
- KAT7 (lysine acetyltransferase 7)
- KCNJ12 (potassium inwardly rectifying channel subfamily J member 12)
- KHDRBS3 (KH RNA binding domain containing, signal transduction associated 3)
- NCK1 (NCK adaptor protein 1)
- NOS2 (nitric oxide synthase 2)
- NRXN2 (neurexin 2)
- PATJ (PATJ crumbs cell polarity complex component)
- PLCE1 (phospholipase C epsilon 1)
- PLPBP (pyridoxal phosphate binding protein)
- POLR1HASP (POLR1H antisense, pseudogene)
- POU3F2 (POU class 3 homeobox 2)
- PRPF18 (pre-mRNA processing factor 18)
- PRY (PTPN13 like Y-linked)
- PTPN12 (protein tyrosine phosphatase non-receptor type 12)
- PTPN21 (protein tyrosine phosphatase non-receptor type 21)
- RITA1 (RBPJ interacting and tubulin associated 1)
- RTRAF (RNA transcription, translation and transport factor)
- SNHG20 (small nucleolar RNA host gene 20)
- TANC2 (tetratricopeptide repeat, ankyrin repeat and coiled-coil containing 2)
- TBC1D1 (TBC1 domain family member 1)
- TCERG1 (transcription elongation regulator 1)
- UBR7 (ubiquitin protein ligase E3 component n-recognin 7)
- ZNF783 (zinc finger protein 783)
- ZNF787 (zinc finger protein 787)
- ZNF839 (zinc finger protein 839)
- ZNF84 (zinc finger protein 84)
- ZNF93 (zinc finger protein 93)
- ZNRF4 (zinc and ring finger 4)
- ZP2 (zona pellucida glycoprotein 2)
- ZRSR2 (zinc finger CCCH-type, RNA binding motif and serine/arginine rich 2)
- ZSCAN12 (zinc finger and SCAN domain containing 12)
- ZSCAN16 (zinc finger and SCAN domain containing 16)
- ZYX (zyxin)
- ZZEF1 (zinc finger ZZ-type and EF-hand domain containing 1)

Down-regulated or lower (68):
ABHD2, ABHD5, ACOX1, ACRV1, ACYP2, ADSS2, AP3S2, APC2, ASAP3, ASGR2, ATF5, ATP6V0A1, BBS7, BTBD3, BTD, C6orf62, CCDC33, CCDC81, CCHCR1, CCNC, CD7, CDH4, CDT1, CEP135, CEP85,
CIB2, CLASP2, COL8A1, CPNE6, CRCT1, CSTF2, DCHS2, DHRS2, DNAJC4, DNASE2, DPP3, DPYD, DRD1, DSCR4, ERC2-IT1, EZH2, FRMPD4, GAPDH, GRB10, GUCY1B1, H2AC11, IGFBP2, IL1R1, IMPDH1, JMJD6,
KDM4C, MVB12B, MYDGF, NAV2, NOP14-AS1, NRSN2, NRTN, OPLAH, PDIA6, PPP2R3C, PRB1, PTK2B, PVRIG, RMC1, TADA3, TIPARP, WDR26, WDR83OS
